Gene set: LJP006 HS578T 24H-sirolimus-1.11
Species: Homo sapiens
Database: Enrichr library LINCS L1000 Chem Pert
Set type: genes differentially expressed after treatment with a drug or compound
Resource: https://clue.io/

Up-regulated or higher (41):
- ALCAM (activated leukocyte cell adhesion molecule)
- ANGPTL2 (angiopoietin like 2)
- ARID5B (AT-rich interaction domain 5B)
- ASS1 (argininosuccinate synthase 1)
- ATP1B1 (ATPase Na+/K+ transporting subunit beta 1)
- CAP2 (cyclase associated actin cytoskeleton regulatory protein 2)
- CCL4 (C-C motif chemokine ligand 4)
- CCN2 (cellular communication network factor 2)
- CCNG2 (cyclin G2)
- CFD (complement factor D)
- COL11A1 (collagen type XI alpha 1 chain)
- COMP (cartilage oligomeric matrix protein)
- CPD (carboxypeptidase D)
- CXCL14 (C-X-C motif chemokine ligand 14)
- EFEMP1 (EGF-like fibulin extracellular matrix protein 1)
- EGR2 (early growth response 2)
- EGR3 (early growth response 3)
- FN1 (fibronectin 1)
- GADD45B (growth arrest and DNA damage inducible beta)
- GRN (granulin precursor)
- H2AC6 (H2A clustered histone 6)
- INHBA (inhibin subunit beta A)
- INHBB (inhibin subunit beta B)
- ITGAV (integrin subunit alpha V)
- ITGBL1 (integrin subunit beta like 1)
- KRAS (KRas proto-oncogene, GTPase)
- LEPROT (leptin receptor overlapping transcript)
- LOX (lysyl oxidase)
- MARCKS (myristoylated alanine rich protein kinase C substrate)
- MFAP5 (microfibril associated protein 5)
- MIR22HG (MIR22 host gene)
- MN1 (MN1 proto-oncogene, transcriptional regulator)
- NFIB (nuclear factor I B)
- PDGFD (platelet derived growth factor D)
- PEG10 (paternally expressed 10)
- PPBP (pro-platelet basic protein)
- RABAC1 (Rab acceptor 1)
- SERPINE1 (serpin family E member 1)
- SIRT3 (sirtuin 3)
- STXBP2 (syntaxin binding protein 2)
- TPP1 (tripeptidyl peptidase 1)

Down-regulated or lower (73):
MMP7, KIF18B, GINS1, LIG1, CDCP1, GINS2, TDO2, MYBL2, LOC100505650, PMAIP1, PRPF4, AKAP12, RFC3, MYH11, GALE, GPX2, AKR1C2, DTL, DNAJC9, SHCBP1, SPP1, MCM4, IGKC, CDC6, ACTG2,
PAICS, TUBG1, RAD51AP1, BLNK, MELK, HK2, PFKP, RAD51, UNG, PCNA, HPGD, H2AX, FZD10, POLE2, GOT2, MCM2, QDPR, FXYD3, ID1, FEN1, CDK2, MLLT11, GPI, TNFRSF21, CDC25A,
PRAME, MTHFD1, GRIA2, IGLV2-23, TMEM97, TIMELESS, DDIT4, FOXM1, EIF5A, BNIP3, NR2F2, RFC2, OAS1, WWTR1, MCM6, AKR1C3, MCM3, TRIP13, KLF4, MCM10, IGL, MCM5, RFC4
